# CPC005 HT29 24H-digitoxigenin-10.0

Organism: Homo sapiens
Source: Enrichr library LINCS L1000 Chem Pert
Set type: genes differentially expressed after treatment with a drug or compound
Resource: https://clue.io/

Up-regulated or higher (157):
FBXL12 DPT KCNK5 RAD50 COL6A3 EDEM3 GOLGA2 TNPO2 SLC37A4 ATP5F1D HNF4G ITGB4 FAM153A SSBP2 AMDHD2 BLVRB MPIG6B NFATC4 COX7C C1QA DKK3 CILP AASS APOO ADCK2
STUM POU5F1P4 PTGES SBSPON FAM149B1 CD59 CCL25 AIMP2 TMEM106C KCNA10 ABCA5 CBX4 BAHCC1 AQP1 GPR107 CAPN10 CLDN7 RHOV C11orf71 FRY ATP2B1 EPS8L1 MACROH2A1 CDC40 CHEK1
AHCYL2 CRISP1 ACAA2 ANKRA2 JPT2 COG5 PTPRF AKIRIN2-AS1 HNRNPA3 NUDT21 CEP76 ASIC2 PLPBP BIN1 F3 CACNA1C GUCY1B1 AKR1A1 SERPINA6 HCFC2 ACTG1 HLA-DMA DTNB LINC01565 ESR1
DDX28 TAF1A DTNA PKLR ACAN BTD DPM2 LAMB4 CRKL ITCH FDFT1 COPS8 ADCYAP1 DR1 ATXN2L RBM6 PLXNA1 CDKN2A UBE2J1 GULP1 CA5BP1 TNFAIP8 PTPRC KIF5C HCG4B
ANGPTL2 CFH PWP1 CCDC59 ARHGEF2 SH3BP5 DDX31 GTSE1 GPC1 BAP1 CEP85 ABCA4 ARHGAP28 CENPE NRG1 VWA7 ITGA4 DSN1 FOXF1 BGN BAG4 JUN PRCP KIF2C ACSF2
AFF2 ABCF2 HSPB1 ANXA4 ARHGEF3 CCND2 FBXO9 ANXA11 CTBP1 REG1CP XPO7 P4HA2 IMPG1 ITIH4 C1QB EDA PPIL2 PKP3 HLF DGKG CHST3 HTR5A PTMA RAC2 ARID1A
ALDH3A2 APOE MLLT11 CYP4A11 IVNS1ABP ADRA2A MRPL11

Down-regulated or lower (140):
- ZNF79 (zinc finger protein 79)
- ZNHIT2 (zinc finger HIT-type containing 2)
- GFPT1 (glutamine--fructose-6-phosphate transaminase 1)
- NHLRC2 (NHL repeat containing 2)
- FN1 (fibronectin 1)
- CLEC2B (C-type lectin domain family 2 member B)
- ZNF787 (zinc finger protein 787)
- TGFBR2 (transforming growth factor beta receptor 2)
- PRB1 (proline rich protein BstNI subfamily 1)
- IGFBP3 (insulin like growth factor binding protein 3)
- BLMH (bleomycin hydrolase)
- ALDOA (aldolase, fructose-bisphosphate A)
- ZXDC (ZXD family zinc finger C)
- RAD9A (RAD9 checkpoint clamp component A)
- CLCNKB (chloride voltage-gated channel Kb)
- CLEC5A (C-type lectin domain containing 5A)
- PPID (peptidylprolyl isomerase D)
- JMJD7 (jumonji domain containing 7)
- G6PC2 (glucose-6-phosphatase catalytic subunit 2)
- ADAM2 (ADAM metallopeptidase domain 2)
- DENR (density regulated re-initiation and release factor)
- CASQ2 (calsequestrin 2)
- CCNC (cyclin C)
- BAHD1 (bromo adjacent homology domain containing 1)
- SLITRK2 (SLIT and NTRK like family member 2)
- CCT7 (chaperonin containing TCP1 subunit 7)
- AKTIP (AKT interacting protein)
- AGXT (alanine--glyoxylate aminotransferase)
- FOXO4 (forkhead box O4)
- POLG2 (DNA polymerase gamma 2, accessory subunit)
- CEP97 (centrosomal protein 97)
- DSP (desmoplakin)
- MCOLN1 (mucolipin TRP cation channel 1)
- ZNHIT6 (zinc finger HIT-type containing 6)
- FASTKD2 (FASTK mitochondrial RNA regulator 2)
- GABPB1-IT1 (GABPB1 intronic transcript)
- CD55 (CD55 molecule (Cromer blood group))
- ZSCAN5A (zinc finger and SCAN domain containing 5A)
- COPB2 (coat protein complex I subunit beta 2)
- STXBP2 (syntaxin binding protein 2)
- SHB (SH2 domain containing adaptor protein B)
- WIPI1 (WD repeat domain, phosphoinositide interacting 1)
- CD4 (CD4 molecule)
- EPB41L1 (erythrocyte membrane protein band 4.1 like 1)
- TRIB1 (tribbles pseudokinase 1)
- PTPN13 (protein tyrosine phosphatase non-receptor type 13)
- IFNA2 (interferon alpha 2)
- NPAS1 (neuronal PAS domain protein 1)
- CDK16 (cyclin dependent kinase 16)
- FPR1 (formyl peptide receptor 1)
- AGER (advanced glycosylation end-product specific receptor)
- FIS1 (fission, mitochondrial 1)
- GRB14 (growth factor receptor bound protein 14)
- ILF2 (interleukin enhancer binding factor 2)
- DPF2 (double PHD fingers 2)
- ARG1 (arginase 1)
- PMVK (phosphomevalonate kinase)
- ICAM3 (intercellular adhesion molecule 3)
- BMP1 (bone morphogenetic protein 1)
- FAM53B (family with sequence similarity 53 member B)
- BNC2 (basonuclin zinc finger protein 2)
- C14orf93 (chromosome 14 open reading frame 93)
- FLAD1 (flavin adenine dinucleotide synthetase 1)
- GNPAT (glyceronephosphate O-acyltransferase)
- ANXA2P3 (annexin A2 pseudogene 3)
- ELK4 (ETS transcription factor ELK4)
- CCL18 (C-C motif chemokine ligand 18)
- CCNL2 (cyclin L2)
- CHD3 (chromodomain helicase DNA binding protein 3)
- ALDH18A1 (aldehyde dehydrogenase 18 family member A1)
- EFNA4 (ephrin A4)
- MACF1 (microtubule actin crosslinking factor 1)
- ZSCAN18 (zinc finger and SCAN domain containing 18)
- CORO1A (coronin 1A)
- AFF1 (ALF transcription elongation factor 1)
- CCR4 (C-C motif chemokine receptor 4)
- ELAVL4 (ELAV like RNA binding protein 4)
- ZWILCH (zwilch kinetochore protein)
- SKIC8 (SKI8 subunit of superkiller complex)
- PIN1 (peptidylprolyl cis/trans isomerase, NIMA-interacting 1)
- FMO5 (flavin containing dimethylaniline monoxygenase 5)
- H2BC8 (H2B clustered histone 8)
- ALDH9A1 (aldehyde dehydrogenase 9 family member A1)
- RAP2A (RAP2A, member of RAS oncogene family)
- GART (phosphoribosylglycinamide formyltransferase, phosphoribosylglycinamide synthetase, phosphoribosylaminoimidazole synthetase)
- RECK (reversion inducing cysteine rich protein with kazal motifs)
- GABRP (gamma-aminobutyric acid type A receptor subunit pi)
- SUGCT (succinyl-CoA:glutarate-CoA transferase)
- HSPA1A (heat shock protein family A (Hsp70) member 1A)
- CANT1 (calcium activated nucleotidase 1)
- EPRS1 (glutamyl-prolyl-tRNA synthetase 1)
- FGFR1 (fibroblast growth factor receptor 1)
- HHLA1 (HHLA1 neighbor of OC90)
- CALM3 (calmodulin 3)
- UBE2L6 (ubiquitin conjugating enzyme E2 L6)
- ILK (integrin linked kinase)
- CD80 (CD80 molecule)
- AMBN (ameloblastin)
- DUSP7 (dual specificity phosphatase 7)
- ADGRB3 (adhesion G protein-coupled receptor B3)
- FER (FER tyrosine kinase)
- NUP133 (nucleoporin 133)
- ELAVL1 (ELAV like RNA binding protein 1)
- ZSCAN2 (zinc finger and SCAN domain containing 2)
- AFM (afamin)
- PIK3C2B (phosphatidylinositol-4-phosphate 3-kinase catalytic subunit type 2 beta)
- CDC25A (cell division cycle 25A)
- CDC14B (cell division cycle 14B)
- CLTB (clathrin light chain B)
- LRRC41 (leucine rich repeat containing 41)
- HDGFL3 (HDGF like 3)
- CASKIN2 (CASK interacting protein 2)
- EFCAB14 (EF-hand calcium binding domain 14)
- ATXN7L1 (ataxin 7 like 1)
- NT5DC2 (5'-nucleotidase domain containing 2)
- ANAPC2 (anaphase promoting complex subunit 2)
- CYP2E1 (cytochrome P450 family 2 subfamily E member 1)
- TRIM2 (tripartite motif containing 2)
- OXSM (3-oxoacyl-ACP synthase, mitochondrial)
- SNCA (synuclein alpha)
- LBR (lamin B receptor)
- ZNHIT3 (zinc finger HIT-type containing 3)
- RETREG2 (reticulophagy regulator family member 2)
- GRID2 (glutamate ionotropic receptor delta type subunit 2)
- IL6ST (interleukin 6 cytokine family signal transducer)
- GRIN1 (glutamate ionotropic receptor NMDA type subunit 1)
- MISP (mitotic spindle positioning)
- CLEC1B (C-type lectin domain family 1 member B)
- CRYBB1 (crystallin beta B1)
- DOCK6 (dedicator of cytokinesis 6)
- ZNF783 (zinc finger protein 783)
- CHL1 (cell adhesion molecule L1 like)
- CHRNA5 (cholinergic receptor nicotinic alpha 5 subunit)
- CD7 (CD7 molecule)
- GOLGA8A (golgin A8 family member A)
- FOXG1 (forkhead box G1)
- IL6 (interleukin 6)
- PAK6 (p21 (RAC1) activated kinase 6)
- BCL2L11 (BCL2 like 11)
- CRKL (CRK like proto-oncogene, adaptor protein)
